Perturbed factor: ZFX (DataSet_03_349)
Species: Homo sapiens
Database: KnockTF
Method: differential expression after knockdown or knockout of a transcription factor or cofactor; direction is not given

Most changed genes, in the source's order (500):
CYP1A1, AS3MT, ASB3, ZFX, RIMBP3C, MAGEE1, HMOX1, ZDHHC8BP, ZNF658B, NEXMIF, FUT5, TUB, DIS3L, AKAP7, FUT3, RAB36, HERC2P4, COLEC12, ZNF540, MAGI2, PEAR1, PYGO1, MUC4, STEAP2, OSCP1,
SLC2A3, NIPSNAP2, LONRF1, GABBR1, B4GALT6, TBC1D19, AMHR2, HOXA3, ENHO, UGT1A8, FBXO6, SLC49A4, FOXH1, GPR135, GRAMD2A, ZNF319, DCHS1, CYP1B1, GFI1, ECHDC3, RCBTB2, NR2F1, ZFP30, ZNF32, PROX2,
FBXO44, ALDH3A1, RGPD4, NTNG1, ATF3, TTC8, ZNF300, RNF180, KCNH2, ANKRD52, NHLRC4, CYFIP2, PELI3, DLAT, RBPMS2, C2orf72, PDLIM3, F8A3, CYP2U1, ADAP2, GNAZ, BIVM, CORO6, RAB11FIP2, ARAP3,
GP2, PBOV1, SDCBP2, RFXAP, TRIM74, CLEC18C, AGAP11, STRADB, IER3, HBEGF, BHLHA15, RAB11FIP5, IRAK2, FITM1, L3MBTL3, INHBE, ACADSB, CPLANE1, IFT74, CIBAR1, NMNAT3, PGBD5, PGLYRP2, ZC3H12D, HOXA4,
CCL5, ZNF532, IFIT3, PEDS1, KCNE4, KCNAB2, SKP2, FAM169A, WNT3, TMPRSS11E, EIF2AK4, EYA2, ABCB10, SERPINE2, INVS, PIGZ, C17orf107, UBE2L6, H2BC17, ZNF704, RDH12, HOXC4, ADM2, STIMATE-MUSTN1, ZNF275,
ZNF618, IFT54, HOXC8, TIMM17B, SIX1, NSMAF, KRT6C, PRUNE2, VPS37D, RAET1K, FAS, GPR161, NFATC4, DNAAF4, NOX5, EML1, APCDD1, TLR6, AFAP1L2, CREB5, FAM20C, PXK, LRG1, SPEF2, FN3K,
GNG4, FUNDC2P2, AKR1B1, GAS7, ZYG11B, RPGRIP1L, GPLD1, ZNF189, ANKRD13B, LRRC41, LINGO1, BIRC3, RASGRP3, ULK2, DPYSL5, SPAG8, APBA2, MGAT5B, CPNE3, CEP170P1, TSNAXIP1, GDF15, XKRX, RASD1, LRRK1,
KIF6, CRTC3, GUCY1A2, VPS54, RBM41, FAM124A, MLH3, NID2, CELF6, TMC3, LMO3, TMEM121, SREK1IP1, MAFF, CFAP251, ARNT2, DENND1B, GMPR, PPP1R9A, STING1, AMIGO1, ZFYVE9, SLC7A5, MAP9, AQP7P3,
TTPA, CHRNB2, HSPB6, CYP2S1, IFIT5, HOXA6, TP53INP2, ICAM1, BDKRB1, GSTA1, SSH1, HERPUD1, EAF2, ANKRD16, ALOX5, ZDHHC20, APRG1, TSHZ1, CXCL8, ZNF343, DMGDH, MCF2L2, AFAP1-AS1, MIAT, PARP16,
LGALS4, ZNF511, TCTN1, C1orf116, UNC119, THBS2, ARHGEF38, NPTX1, BEST2, FBXO41, KBTBD11, ZNF354C, TWSG1, SLC6A9, RAB40B, KCP, FAM201A, PDE8B, KLHDC9, SELENON, EXOC5, HCG11, AHRR, GPR68, CXCR5,
VSIG1, ZNF658, CLGN, TRANK1, FKBP14, RSPH4A, HSPA5, ARHGEF25, ICA1L, SIRT4, HOXB7, GALR2, MECOM, CPLX3, DNAJC25-GNG10, BEND7, C19orf12, ZNF514, TRIB3, TK2, TMEM8B, GADD45A, DYNLRB2, SLC3A2, ELMOD3,
SLC37A2, MRPL45, TXNRD3, STAMBPL1, ZFP2, TESK1, STX1B, GUCY1A1, ALDH1L2, RBM43, PTGFRN, PTCH2, MTERF2, MAN2A2, SF3B1, KLHL23, PGAM4, CYP46A1, TFDP2, LRRN2, OR8G5, MAP1B, PDGFC, ENTREP3, POMGNT1,
PARD3B, H2BC6, YPEL1, H3C4, HCG27, CHAC1, FZD9, TCTN2, ARMC2, FBXO15, GPD1, TIGD4, ARG2, SLC4A3, HTR7P1, ACAT1, RAET1L, PRKACB, COXFA4L2, LVRN, KLHL4, CTSZ, EID3, HOXB6, HSD17B7P2,
ODAD3, RNF217, FERMT1, HYAL1, LDB3, CASKIN1, IL32, DPH3P1, KLRG2, IRF7, ADA2, SLC7A11, TRDMT1, FBXO43, NIBAN1, HTRA1, CAPRIN2, IFT70A, EFCAB10, DNM3, ASB14, TMOD2, EMP1, NLRC3, NPEPL1,
VIL1, RHEBL1, KCNIP3, APLP1, ARB2A, SMAD6, DUOX1, MEIOC, GUCA1B, TMT1A, SLC47A1, SLC12A8, F2R, TTC12, GLI2, EID2B, TTYH1, PXDN, CD68, CLDN14, HESX1, ABCG2, MTERF3, SESN2, MDGA1,
CHST3, CASP10, H6PD, MMP11, HOXA10, ETV2, DDIT3, LRP3, COL6A1, TTYH2, GPR19, DOCK7, PDCD7, GLDN, PRDM12, TAS2R5, ZXDA, TSHZ3, DIO1, FRMD4B, ME2, DTX4, ADGRA3, SDF2L1, VASH1,
ZCCHC18, GRID2IP, MAPRE2, ZNF699, MIR3180-1, LRRC27, ZEB1, ST3GAL1, B3GNT1, HADH, C19orf73, FBLN7, TMSB15B, LRWD1, SYNC, C1orf162, DNAJB9, SAMD11, GYG2, SULT1A2, SIRPA, TMEM17, AMPD3, TEX14, SLPI,
CNOT6L, STKLD1, LIPG, PATE2, RARRES2, MST1P2, WDR83, PPP1R15A, FKBP11, RILPL1, BMS1P4, AMZ2, DNAJC28, PARP3, LIX1L, TRIM68, PLA2G4C, PTAFR, RAI14, H4C3, COCH, CDK14, HOXA13, FBXO16, CCNQ,
N4BP2L1, ANKRD6, CPEB3, IFT70B, PRDM16, IL17RD, ZNF25, UPP1, PPP2R5B, TGM2, EFCAB7, BEST1, GABARAPL1, CEBPB, LGR4, TET1, NAE1, EIF5A2, LRRC34, HERC3, CEP68, FAM174A, LIF, IFIT1, H1-4,
BSN, PDZD4, FUCA1, IFT57, ANKRD31, HIC1, SH2D3A, ANK1, CABLES2, RUNDC3B, VASH2, PTGR1, LGI2, SLC35E4, MTUS2, EBF4, OGFRL1, ISG20, C17orf75, RIPOR1, ZNF844, TRIM29, TNFAIP3, GCNT2, ZMYND11
